# ROS1 knockdown 96h HEPG2

Organism: Homo sapiens
Source: Enrichr library L1000 Kinase and GPCR Perturbations
Set type: genes differentially expressed after knockdown, knockout, mutation or overexpression of the named gene
Resource: https://clue.io/

Up-regulated or higher (300):
RBM26 PI15 CFAP44 URB1 LOC157562 PCDHGC3 RUNX1 ZNF614 MTNR1A KRT36 CEP97 FLJ11710 ZPR1P1 P2RX2 MTHFSD IFNA1 TTC21B ANKRD36BP2 SLC4A5 IQCB1 RNF32 SPIDR NPTX2 LATS1 ZIC4
CEP41 TTC12 TRPM8 ABHD8 SMG9 SPHK2 NOS2 DDX28 LINC00472 TAF6L INPP4B KRTAP4-7 PAX8 RAB11B ACOXL CCDC121 MAGEB4 KAT2A PDE12 SPATA6L OGT LCMT2 RERE CARF MYH15
RUNX2 MEF2C ZNF214 ADRA1B CERNA1 GPD2 MYCT1 ZNF362 HLA-DRB6 SPON2 NACA CFAP43 SRSF10 MTM1 ZNF391 TMLHE SMNDC1 TLL1 RPAP2 NLGN3 PRRC2B ATRX LPAL2 KERA DNAI2
KLHL22 CACNA1G OXT RBMY2FP CCDC30 EDDM3A ZKSCAN8 URGCP RARS2 RBM5 ELMO2 DYNC2LI1 RAB40AL MAML3 ACADVL SCAF8 ZNF343 TUT4 RPS28 TSBP1 GRM5 CHRNA6 MAMLD1 FLJ20712 DLGAP1
CCDC33 TRPM3 FFAR3 ZNF385D PART1 CYP2U1 SPACA1 RBM39 LOC57399 OSBPL7 CEBPD MRPS14 PACC1 PCDHGA11 GNAT3 LOC400084 LOC257152 PDE7B PLA2R1 AFF3 SEC31B BMP6 RAVER2 FAM224A HEXA-AS1
GLRA1 SLC38A1 SEMA3D IGH RFPL3S IFT54 IQCK STAMBPL1 PPIEL SNAPC4 OR2J2 ARMCX4 SZT2 LOC441204 ZER1 MBL1P SCGB1D2 DRC3 RLN1 ATP10A HLA-DPA1 RRAGB TSGA10 ATXN2L LTA
ZNF280D NSUN7 MTERF4 COL9A1 KPNA1 MIR600HG ZNF334 CUL3 OTUD7B ZNF780B TCP10L RHO PHF20L1 ELK4 SYMPK BCCIP SLC25A6 EPB41L5 CDKL1 ULK2 ADGB CYLD CTAGE1 RFX1 TGS1
PWP2 SQSTM1 C22orf46P SEMA7A SPICE1 MYO7B KIF25-AS1 STK10 CPE TIMP1 SMAD5-AS1 REPS1 ACSBG1 TECTA PEG10 TRMT44 HCG4B TAS2R14 CDC14A AGGF1 PDE3A SART3 ZBTB33 IST1 TEX13A
S1PR2 SDC1 KRTAP1-3 KCNMB2 GAB1 DHX30 TIAM1 MAST2 PTPRJ ZNF10 LENEP EPPIN PAXBP1 HR44 LOC441601 PCDHB17P RNF8 SCRG1 MGAT5 FUBP1 ADAM22 CADM4 CCN6 HIP1R APOOL
SMG7-AS1 LIMD1 IL23A SRSF11 LUZP1 GOSR2 PFDN6 ADARB2 PEX26 RXRB CRISP1 PHEX GABRA4 GDF15 AFDN DIAPH3 CROCCP3 OGG1 ZNF442 CCNT2 GFOD3P CYP7B1 PRDM16 LOC284244 CEBPB
CNGB1 GLP2R FAN1 ATF6 KCND3 ATR POLR1HASP CPLANE1 SDHA GPR32 SCRN3 CCT8 DCAF1 ADRA1A NPVF EIF3A C1orf159 PSORS1C1 NCOA2 FER1L4 FGF18 LRCH3 CDK13 TBR1 GFM1
DPYSL2 TEFM DNM2 HIC1 A2M OR11A1 ADAM7 ACVR1B ZNF154 ZFTRAF1 FKBP4 SIM1 DBF4B ZNF335 GSTCD OR7E24 GCM1 WDR33 TNN LMO1 KIAA0087 NF1 ARHGAP24 SH3PXD2A GPATCH3

Down-regulated or lower (300):
ABCD4, ACIN1, ACTN3, ADD2, ADRA1D, AFF1, ALDH7A1, ALKBH4, AMN, ANKMY1, ANXA2, ANXA2P3, ANXA4, APOL2, ARHGDIG, ARPC2, ART1, ASMT, ATP8B3, ATPAF2, AVP, AVPR2, B3GALT5, B3GNT4, BUD31,
C13ORF41, CACNA1E, CALD1, CALY, CCDC134, CCDC57, CCDC82, CCDC85B, CCT5, CCZ1, CD101, CD22, CD84, CDK5R2, CDKL5, CEACAM3, CEMP1, CENPO, CETN1, CFL1, CHRNE, CHTOP, CIDEA, CLCN1, CLDN11,
CLDN9, CMA1, CPNE6, CRYBG2, CRYGC, DAPK2, DARS2, DCTN1, DEDD, DGKE, DKFZP434A062, DLX6, DMAC2L, DNAJB12, DOC2B, DRD4, EEF1A1, EEF1AKMT2, EEF1G, ENTPD2, ENTREP3, EPS15L1, ERC2-IT1, ESD, ESRRB,
ETV3, ETV7, EVX1, EXOG, EXTL3, FABP2, FAM182B, FAM32A, FAM76A, FGF6, FOXB1, FOXE3, FOXN1, FOXP3, GABRR2, GAD2, GAPDH, GET1, GFER, GFI1B, GFRA2, GFRA3, GGTLC2, GJB4, GLP1R,
GNAO1, GNAS, GNAT1, GNAZ, GNL1, GNPTAB, GPR25, GRIN2C, GRIN2D, GRK1, GRTP1, H2AC15, H2BC11, H2BC3, H4C13, H6PD, HACL2, HAND1, HEYL, HFE, HMX1, HOXD9, HRH2, HRH3, HROB,
HTR1A, HTR1D, HTR6, HUNK, INE1, INHA, INPP5K, INSRR, IQSEC2, ITGB5, JMJD6, KCNIP2, KCNJ14, KCNK7, KCNQ1DN, KDM4C, KEL, KIAA1654, KIR2DL2, KIR2DL4, KLHL1, KLHL35, KLK14, KLK15, KLKB1,
KPLCE, KRT3, KRT32, KRT37, KSR1, LARGE1, LIMK1, LINC00474, LINC01565, LOC100128640, MAFK, MAG, MAP2K7, MAPK4, MASP1, MED25, MEF2D, MEGF8, MGAT3, MMP25, MOS, MRPL9, MTHFR, MYBPC3, NAGLU,
NCBP1, NCKIPSD, NDUFA9, NEUROG3, NF2, NKX6-1, NLRX1, NPAP1, NPPA, NR6A1, NT5M, NTHL1, NTN3, OBSCN, OPRD1, OPRL1, OR2H2, OR5I1, PADI4, PCSK6, PCYT1B, PDPR, PFKFB4, PFN1, PGM5,
PGPEP1, PHLDB1, PIN1P1, PLCB2, PLEKHG3, POLG, PPIA, PPP2CB, PRCC, PRLH, PRR34, PTGER1, RBBP9, RBFA, RBMS2, RBP3, RCE1, REEP2, RHAG, RNF128, RNF170, RPL13, RPL21, RPL27, RPL32,
RPL9, RPLP0, RPLP1, RPS10, RPS13, RPS15A, RPS16, RPS17, RPS18, RPS24, RPS27, RPS29, RPS3A, RPS7, RSPH6A, RSU1, RXRG, SACK1E, SAMD4B, SCLY, SDF2, SECISBP2, SEMA3F, SFI1, SGF29,
SIX5, SLC12A4, SLC16A8, SLC22A13, SLC26A1, SLC35F6, SLC39A2, SLC6A5, SLC8A2, SLCO5A1, SMAD9, SOX15, SPN, ST3GAL2, ST8SIA3, SYT12, SYT5, TACR1, TAFAZZIN, TBC1D29P, TBX6, TEDAR, THOC5, TLX2, TMED10,
TMEM143, TMEM238L, TMX4, TNXB, TOP3A, TPM4, TRAV8-3, TRBC2, TRBV10-2, TRD, TREML2, TREX2, TRIM14, TRMO, TRPA1, TTC22, TUBGCP2, USP46, VDAC3, WDTC1, ZBTB7B, ZC3H7B, ZKSCAN3, ZMAT4, ZNF79
